Organism: Homo sapiens
Source: Harmonizome dataset LINCS L1000 CMAP Signatures of Differentially Expressed Genes for Small Molecules
Set type: small molecule perturbation
Association: gene-small molecule associations by differential expression of gene following small molecule perturbation
Measurement: gene expression by L1000 assay

Increased expression (4):
CRELD2, CSTA, FGFBP1, SPINK4

Decreased expression (2):
1060P11.3 CXCL12

Set: BRD-K02735834_N-[4-(1,1,1,3,3,3-hexafluoro-2-hydroxypropan-2-yl)phenyl]-5-(2-methylsulfanylpyrimidin-4-yl)thiophene-2-sulfonamide_PC3_6.0_h_10.0_um
